Organism: Homo sapiens
Source: Enrichr library L1000 Kinase and GPCR Perturbations
Set type: genes differentially expressed after knockdown, knockout, mutation or overexpression of the named gene
Resource: https://clue.io/

Up-regulated or higher (300):
NPY4R TAS2R14 CFAP43 LOC647070 ZBED4 ZNF460 PVT1 CELF1 GCNT4 OR2F1 DHODH RAD51D IST1 GPATCH2L PCYT1B HES2 MCF2L2 SOX30 MED9 RORB FCN2 GPR153 TRMT44 CNTNAP3B FARP2
IFNW1 HOXD12 CCNT2 PRX NUP50 SLC9A7 AIPL1 GP5 HCG4B NOL10 TIAM2 PLA2R1 ANKRD36BP2 EDRF1 ANKS1B TTTY2 HERC3 GCKR LOC100131510 PDE6C BPESC1 TAF4B UNC13A DHRS12 PITPNM3
ZNF695 KRT37 SP3P OR1E1 DRD3 PRKAB2 OR1A2 RARS2 THAP9 R3HDM1 OR2S2 WNT11 FSCN2 MYF5 MC3R ACVR1B HS3ST3B1 ANKMY1 FSTL4 C14ORF56 RBM26 ASIP ZNF81 ANGEL2 NAA60
NPVF LMTK1 HCG9 FAM66D BBS10 SPICE1 ZNF287 RBBP9 ADAMTSL2 DPYSL4 MED14 LOC100505960 DNPEP ORC4 SH2D3C NPHP1 NENF ADAM22 KIF25-AS1 AP4E1 LHCGR ADRA1A CHRNB4 UNC5C DMC1
MAL MAP7 SLC7A4 PDZD7 BRS3 PPEF2 ZNF3 ZNF480 ADAM3A LINC01587 PNLIPRP2 INE1 PRDM9 GUCA1B BCORL1 AAK1 TAF1A PIK3R4 SLC25A17 KCND1 TRPC5 FLJ20712 PFKFB2 OR7E24 GTPBP10
HOXD9 NRDE2 PTGDR NAT2 TRIM33 KIAA0087 GATA2 CPLANE2 HSF2 HR44 GALR1 FAM13C SCLY BAIAP2L2 DIAPH2-AS1 SPAM1 TRPC7 ELK4 IGSF9B NRIP2 SLC25A36 SGCD CACNG5 HLCS COL19A1
TLL2 SNTB2 MPPED1 OR7C1 PKD1L1-AS1 TCF20 TIGD6 LINC02249 AMOT IMPG1 EDA ROCK1 SIRT2 SPTLC3 CEP290 LPAL2 KLHL35 ZNF484 LOC400084 LOC100287483 ZNF613 ARL15 ASIC2 CHRNA1 OR2J2
MYO7B IL25 ZMYM4 AGGF1 WNT2B VHL SEC24B IQSEC2 DBT WDTC1 MAGEB3 IFNA1 IL21 CAPN10 KNL1 HRH4 CDH20 IKZF1 NLGN3 SLC28A2 B3GAT1 CRYBB2P1 HSPA12A CHD2 GRIK3
CNTN5 AGBL3 LPAR4 ZNF79 NDUFAF5 ANKRD40 MAPK11 CCDC121 GABPB1 PMS2P4 GNGT1 ACOXL CDH9 MTMR7 ZKSCAN8 MGAT5 ASMTL-AS1 SIGLEC8 MBD5 CERNA1 TCL6 CD226 GUCY2F EPM2A ZNF205-AS1
KIF26B SLC25A30 SNRNP200 NSUN7 MTRF1 REPS1 ZNF780B NEU3 LOC100093698 URB1 RAVER2 FCGR1A NPY2R GSTT4 SEMA3D KLRA1P ATG4B PDE6A RIPPLY3 NR2E3 SIRT4 OR7A10 ZBTB33 EEA1 NOX3
LGALS13 NPFF RNF122 TBC1D29P KIAA1661 CALCR MTRF1L GPC1 ADCY10 OR7E19P ARHGEF38 PRO2012 RPS6KA6 DDR1-DT OR7A17 SENP7 MYB ABCD4 PARD6B IGH FAM135A LOC100130354 PHF14 OR10H2 PKD2L2
LRRC8B MYT1 NFKB2 OPN1SW JAK3 DCAF17 LZTS1 AANAT THSD4 NOVA2 SCRN3 ZNF549 CYP2U1 ZBTB7A ZNF157 ATOH1 KMT2D TMOD2 FLJ11292 CYSLTR1 CRYBA2 NEUROG3 IFNA21 FFAR3 LCOR

Down-regulated or lower (300):
AAAS, ABCG4, ACKR5, ADAM30, AGPAT3, AIRE, ALG3, ALX4, AMBN, AOC4P, APAF1, APBB3, APEH, ARCN1, ARF4, ARHGEF11, ARIH2, ARK2N, ARNT, ARR3, ART1, ASMT, ATF7, ATF7IP, ATG7,
BCKDK, BET1L, BLOC1S1, BRD8, BRF1, BUB1, C11orf58, C22orf46P, CABP2, CASP3, CCDC134, CCDC70, CCT8, CDC50A, CDCA4, CENPT, CEP97, CHAT, CLDN9, CLN6, CNGB3, CNOT3, COLQ, COMMD4, COPE,
CPLX2, CRYBB2, CXCR6, DDX28, DMAC2L, DNAH2, DNAJB12, DNASE1L2, DNM2, DNTTIP2, DOC2A, DTNB, E2F4, EDC3, EEF1A1, EFCAB6, ELOC, ELP6, ENSA, ERI2, ETV7, EXOC7, FANCA, FBXO24, FEM1B,
FGF6, FKBPL, FNDC8, FOXB1, FOXE3, FOXH1, FOXL1, GABRB2, GALK1, GAPDH, GET3, GGNBP2, GJA9, GMPPB, GMPR2, GOSR2, GRK2, GRM1, GTF2A2, H2AC15, H2BC3, H3C7, H4C13, H4C2, H4C6,
HCN2, HEMK1, HFE, HNRNPUL2, HOXB8, HTR1A, HTR1D, HTR3B, HTR4, HYAL4, HYDIN, IGLV6-57, IL17RC, IL23A, IL5RA, INTS13, IRGC, JMJD7, JPH2, KCNC1, KCNK1, KDM4D, KIF23, KIT, KRT38,
KRT8, KRT8P12, LAP3, LILRA3, LINC01558, LINC01963, LMAN2, LOC157562, LOC440434, LRRC75B, LTB4R, MAGOH2P, MCM3AP, MCTS1, MED25, MED8, MIS12, MLL4, MMP20, MPDU1, MRPL20, MRPS11, MTHFR, MTMR8, MTNAP1,
MTOR, MUS81, NAGLU, NCKIPSD, NDUFA2, NDUFB6, NEURL1, NFX1, NKX6-1, NOCT, NRF1, NSD1, NUDT7, OGG1, OPRL1, OR12D2, OR52A1, P2RX2, PAGR1, PBOV1, PBRM1, PCDHB1, PCDHGA3, PELP1, PFDN6,
PGM5, PHAF1, PIGO, PIWIL2, PKD2L1, PLAAT2, PLEKHH3, PPCDC, PPIAL4A, PPP1R2C, PPP2R5A, PPP5C, PRKN, PSMB2, PSMB5, PSMB6, PTGES3, PTTG3P, RAB2A, RAB30, RECQL4, RECQL5, RGR, RMND5B, RNF167,
RNF2, RNF40, RPL10, RPL13A, RPL17, RPL23A, RPL26, RPL27, RPL30, RPL39, RPL41, RPL7, RPL7A, RPLP0, RPLP1, RPS10, RPS12, RPS13, RPS18, RPS20, RPS23, RPS24, RPS29, RPS3A, RPSA,
RSPH6A, RUSF1, RXFP3, SCAND2P, SCIN, SCN2B, SCNN1G, SCTR, SELENOF, SENP3, SIGLEC5, SKA1, SLC13A2, SLC14A2, SLC24A1, SLC25A11, SLC25A22, SLC4A5, SLC7A5, SMAD4, SPART, SPCS1, SQSTM1, SRCAP, STX11,
STX17, SYMPK, SZRD1, TAAR3P, TADA3, TAF6L, TAFAZZIN, TBX4, TEDAR, TEX13B, THTPA, TM9SF1, TMCO6, TMED7, TMEM115, TMEM208, TMEM63A, TOPORS, TPRA1, TPT1, TRD, TRIM46, TRIP11, TRMO, TRPM3,
TSPY1, TTLL3, TUB, TUBG2, TUBGCP4, UBA3, UBE2B, UBE2K, UFL1, USP16, VBP1, VPS13D, VPS53, VSX1, WAPL, WDR55, WDR83OS, YEATS4, YIPF2, ZBTB48, ZBTB7B, ZFR2, ZIC4, ZNF276, ZSCAN12

Gene set: PRPF4B knockdown 96h HEPG2
